Gene list: CPC005 A549 6H-gsk-3 inhibitor ii-10.0
Species: Homo sapiens
Database: Enrichr library LINCS L1000 Chem Pert
Set type: genes differentially expressed after treatment with a drug or compound
Resource: https://clue.io/

Up-regulated or higher (91):
ADH5 AFF1 ARID5A ARL4C ASB4 ASRGL1 ATF7IP ATP2C1 ATXN1 BRD3OS C11orf71 C2CD5 C5 C6orf47 CBLL1 CCDC30 CD40 CDH3 CDHR1 CEP135 CEP76 COL8A2 CROCC CRTC3 CYP2E1
CYP2W1 CYP51A1 DEFB1 DOCK6 EDA2R ERC2 ERLIN1 FBXO11 FRZB GM2A GRID2 HECW1 JUN MAIP1 MKNK1 MNAT1 NCK2 NOTCH1 NPDC1 NPR1 NPRL3 NQO2 OPLAH OR10J1 PLP1
PLSCR2 PLXDC1 PLXNA1 PODXL POLR3F PPARG PPP1R14B PRAF2 PRCP PRX PTBP2 PTMA RFPL2 RFX1 RIMS2 RPA1 RPL18 RPL31 SGF29 SIKE1 SLC22A1 SLC30A10 SLC3A2 SNAPC3 SNCA
SOX11 SPINK2 SPPL2B SQLE SRC SRGN SSTR3 TCERG1 THAP11 TLE1 TOR1AIP1 TRIM13 UBE2C VCAN YRDC ZNF362

Down-regulated or lower (37):
- ADA (adenosine deaminase)
- AHNAK (AHNAK nucleoprotein)
- AMDHD2 (amidohydrolase domain containing 2)
- ARHGAP25 (Rho GTPase activating protein 25)
- ARHGAP26 (Rho GTPase activating protein 26)
- ASAP2 (ArfGAP with SH3 domain, ankyrin repeat and PH domain 2)
- AURKA (aurora kinase A)
- BMP3 (bone morphogenetic protein 3)
- CALU (calumenin)
- COCH (cochlin)
- CYFIP1 (cytoplasmic FMR1 interacting protein 1)
- DPF2 (double PHD fingers 2)
- GP9 (glycoprotein IX platelet)
- GPRASP3 (G protein-coupled receptor associated sorting protein family member 3)
- IGFBP1 (insulin like growth factor binding protein 1)
- IGHM (immunoglobulin heavy constant mu)
- ISL1 (ISL LIM homeobox 1)
- KAT7 (lysine acetyltransferase 7)
- KCNK15 (potassium two pore domain channel subfamily K member 15)
- KHDRBS3 (KH RNA binding domain containing, signal transduction associated 3)
- MELK (maternal embryonic leucine zipper kinase)
- MLX (MAX dimerization protein MLX)
- NRF1 (nuclear respiratory factor 1)
- NTRK2 (neurotrophic receptor tyrosine kinase 2)
- OSGIN1 (oxidative stress induced growth inhibitor 1)
- OXA1L (OXA1L mitochondrial inner membrane insertase)
- PNMA2 (PNMA family member 2)
- POU4F2 (POU class 4 homeobox 2)
- PPIG (peptidylprolyl isomerase G)
- PPP1R17 (protein phosphatase 1 regulatory subunit 17)
- RELB (RELB proto-oncogene, NF-kB subunit)
- SOX4 (SRY-box transcription factor 4)
- ZSCAN18 (zinc finger and SCAN domain containing 18)
- ZSCAN2 (zinc finger and SCAN domain containing 2)
- ZWILCH (zwilch kinetochore protein)
- ZWINT (ZW10 interacting kinetochore protein)
- ZXDC (ZXD family zinc finger C)
